Gene set: STK066844
Species: Homo sapiens
Database: Enrichr library Proteomics Drug Atlas 2023
Set type: proteins whose abundance changes after treatment with a compound
Resource: https://www.nature.com/articles/s41587-022-01539-0

Up-regulated or higher (149):
- ABCC3 (ATP binding cassette subfamily C member 3)
- ADGRV1 (adhesion G protein-coupled receptor V1)
- ANKLE1 (ankyrin repeat and LEM domain containing 1)
- ANKRD26 (ankyrin repeat domain 26)
- APBA3 (amyloid beta precursor protein binding family A member 3)
- APLP2 (amyloid beta precursor like protein 2)
- APOB (apolipoprotein B)
- APP (amyloid beta precursor protein)
- ARF4 (ARF GTPase 4)
- B2M (beta-2-microglobulin)
- B3GNT2 (UDP-GlcNAc:betaGal beta-1,3-N-acetylglucosaminyltransferase 2)
- BAIAP2 (BAR/IMD domain containing adaptor protein 2)
- BCAR3 (BCAR3 adaptor protein, NSP family member)
- BLZF1 (basic leucine zipper nuclear factor 1)
- BSG (basigin (Ok blood group))
- BTBD3 (BTB domain containing 3)
- CACNB3 (calcium voltage-gated channel auxiliary subunit beta 3)
- CANT1 (calcium activated nucleotidase 1)
- CCAR2 (cell cycle and apoptosis regulator 2)
- CCN2 (cellular communication network factor 2)
- CD81 (CD81 molecule)
- CENPL (centromere protein L)
- CHN1 (chimerin 1)
- CLSTN1 (calsyntenin 1)
- CLU (clusterin)
- COL12A1 (collagen type XII alpha 1 chain)
- CPA4 (carboxypeptidase A4)
- CST3 (cystatin C)
- CYP4F11 (cytochrome P450 family 4 subfamily F member 11)
- DDX3Y (DEAD-box helicase 3 Y-linked)
- DNM1L (dynamin 1L)
- DNMBP (dynamin binding protein)
- EFNB2 (ephrin B2)
- EREG (epiregulin)
- ETS1 (ETS proto-oncogene 1, transcription factor)
- F2RL1 (F2R like trypsin receptor 1)
- F3 (coagulation factor III, tissue factor)
- FAM110A (family with sequence similarity 110 member A)
- FBXL4 (F-box and leucine rich repeat protein 4)
- FSIP2 (fibrous sheath interacting protein 2)
- FTH1 (ferritin heavy chain 1)
- FTL (ferritin light chain)
- GALNT6 (polypeptide N-acetylgalactosaminyltransferase 6)
- GAS6 (growth arrest specific 6)
- GINM1 (glycosylated integral membrane protein 1)
- GRN (granulin precursor)
- H1-0 (H1.0 linker histone)
- HAS3 (hyaluronan synthase 3)
- HGFAC (HGF activator)
- HLA-A (major histocompatibility complex, class I, A)
- HM13 (histocompatibility minor 13)
- HMGCR (3-hydroxy-3-methylglutaryl-CoA reductase)
- HRH1 (histamine receptor H1)
- HS3ST1 (heparan sulfate-glucosamine 3-sulfotransferase 1)
- HS6ST1 (heparan sulfate 6-O-sulfotransferase 1)
- IER2 (immediate early response 2)
- IFRD1 (interferon related developmental regulator 1)
- IGFBP3 (insulin like growth factor binding protein 3)
- IGFBP6 (insulin like growth factor binding protein 6)
- IQCJ-SCHIP1 (IQCJ-SCHIP1 readthrough)
- IREB2 (iron responsive element binding protein 2)
- IRF5 (interferon regulatory factor 5)
- ITGA6 (integrin subunit alpha 6)
- ITM2B (integral membrane protein 2B)
- ITPRIPL2 (ITPRIP like 2)
- JUN (Jun proto-oncogene, AP-1 transcription factor subunit)
- KLK6 (kallikrein related peptidase 6)
- KSR2 (kinase suppressor of ras 2)
- LAMA5 (laminin subunit alpha 5)
- LAMB3 (laminin subunit beta 3)
- LAMC2 (laminin subunit gamma 2)
- LAPTM4A (lysosomal protein transmembrane 4 alpha)
- LATS2 (large tumor suppressor kinase 2)
- LGALS3BP (galectin 3 binding protein)
- LMNA (lamin A/C)
- LOXL2 (lysyl oxidase like 2)
- LRP11 (LDL receptor related protein 11)
- LYSMD3 (LysM domain containing 3)
- MAGEA2 (MAGE family member A2)
- MAP1LC3B2 (microtubule associated protein 1 light chain 3 beta 2)
- MED30 (mediator complex subunit 30)
- MEGF8 (multiple EGF like domains 8)
- MFGE8 (milk fat globule EGF and factor V/VIII domain containing)
- MGAT4B (alpha-1,3-mannosyl-glycoprotein 4-beta-N-acetylglucosaminyltransferase B)
- MGAT5 (alpha-1,6-mannosylglycoprotein 6-beta-N-acetylglucosaminyltransferase)
- MICAL2 (microtubule associated monooxygenase, calponin and LIM domain containing 2)
- MINDY4 (MINDY lysine 48 deubiquitinase 4)
- MSLN (mesothelin)
- MSMO1 (methylsterol monooxygenase 1)
- MYADM (myeloid associated differentiation marker)
- NDFIP2 (Nedd4 family interacting protein 2)
- NIBAN1 (niban apoptosis regulator 1)
- NRP1 (neuropilin 1)
- OSBPL7 (oxysterol binding protein like 7)
- OTC (ornithine transcarbamylase)
- PAH (phenylalanine hydroxylase)
- PCDH1 (protocadherin 1)
- PCSK9 (proprotein convertase subtilisin/kexin type 9)
- PIM3 (Pim-3 proto-oncogene, serine/threonine kinase)
- PKHD1L1 (PKHD1 like 1)
- PLAU (plasminogen activator, urokinase)
- PLD3 (phospholipase D family member 3)
- PLEKHG6 (pleckstrin homology and RhoGEF domain containing G6)
- RAB40C (RAB40C, member RAS oncogene family)
- RAP1B (RAP1B, member of RAS oncogene family)
- RNF145 (ring finger protein 145)
- RNF223 (ring finger protein 223)
- RPGR (retinitis pigmentosa GTPase regulator)
- S100A14 (S100 calcium binding protein A14)
- SAXO6 (stabilizer of axonemal microtubules 6)
- SC5D (sterol-C5-desaturase)
- SCARB1 (scavenger receptor class B member 1)
- SCD (stearoyl-CoA desaturase)
- SEMA7A (semaphorin 7A (JohnMiltonHagen blood group))
- SERPINB8 (serpin family B member 8)
- SERPINE1 (serpin family E member 1)
- SGMS2 (sphingomyelin synthase 2)
- SLC12A4 (solute carrier family 12 member 4)
- SLC38A2 (solute carrier family 38 member 2)
- SLFN5 (schlafen family member 5)
- SPINT2 (serine peptidase inhibitor, Kunitz type 2)
- ST6GAL1 (ST6 beta-galactoside alpha-2,6-sialyltransferase 1)
- STC2 (stanniocalcin 2)
- SUCO (SUN domain containing ossification factor)
- TCP11L1 (t-complex 11 like 1)
- TIMP1 (TIMP metallopeptidase inhibitor 1)
- TIMP2 (TIMP metallopeptidase inhibitor 2)
- TINAGL1 (tubulointerstitial nephritis antigen like 1)
- TMEM59 (transmembrane protein 59)
- TMEM97 (transmembrane protein 97)
- TNFRSF12A (TNF receptor superfamily member 12A)
- TNFRSF21 (TNF receptor superfamily member 21)
- TRHDE (thyrotropin releasing hormone degrading enzyme)
- TSKU (tsukushi, small leucine rich proteoglycan)
- TUBAL3 (tubulin alpha like 3)
- TVP23C (trans-golgi network vesicle protein 23 homolog C)
- TXNRD1 (thioredoxin reductase 1)
- UNC5B (unc-5 netrin receptor B)
- UPP1 (uridine phosphorylase 1)
- UXS1 (UDP-glucuronate decarboxylase 1)
- VAMP8 (vesicle associated membrane protein 8)
- VCAN (versican)
- VSIR (V-set immunoregulatory receptor)
- YBX3 (Y-box binding protein 3)
- ZFP36 (ZFP36 zinc finger CCCH-type)
- ZNF263 (zinc finger protein 263)
- ZNF511 (zinc finger protein 511)
- ZNF655 (zinc finger protein 655)
- ZSCAN32 (zinc finger and SCAN domain containing 32)

Down-regulated or lower (145):
ABCB1 ABHD13 ABRACL AOC1 APBB1 ARHGEF35 ARID5B ASF1B ATG10 ATP23 B4GALNT1 B4GALT2 BCL2L12 BMP8A BRWD3 CACNA1E CALU CCDC85B CEBPZOS CERS4 CHST12 CHST3 CLN5 COQ4 CTDSP1
CTSZ CYP24A1 DNAH5 DNAJC30 DNAJC5 DNM1 DSE E2F8 EIF1AX ELF1 ENTPD2 EPHA4 ERGIC2 EXPH5 FAM13A FAM3C FAT2 GABARAPL1 GALNT11 GALNT18 GALNT5 GATA6 GLA GLG1 GLRX
GLT8D1 GM2A GOLIM4 GOLM1 GSKIP GTF2IRD1 H3C1 HMGN2 HOXA10 HOXA7 HOXB9 HPD HPSE HSD17B10 IGFN1 JPT1 LANCL3 LGMN LRP6 LRRC46 MAN1A1 MAN1A2 MANEA MANEAL MED22
METTL6 MICOS10 MKNK2 MTFP1 NAGA NAT9 NEU1 NOLC1 NOMO1 NTHL1 NUCB1 OMA1 PAQR7 PET100 PISD PLA2G6 POLE4 PPT2 PROSER3 PTMA PTPRB PUM2 PWWP3A QSOX2 RABEP2
RASSF7 RBX1 SCPEP1 SDC1 SDF4 SEC11C SELENOT SERINC5 SERPINC1 SIAE SIL1 SLC2A4RG SLC44A1 SLC61A1 SORT1 SOX13 SPIN4 STARD3NL STK36 TANC2 TCEA2 TCTN3 TGOLN2 THAP9 TIMCC
TM9SF2 TMED4 TPP1 TPST1 TPST2 TRIAP1 TRMT2B TROAP UBIAD1 ZBED8L ZC3HAV1 ZDHHC17 ZHX3 ZKSCAN2 ZNF136 ZNF282 ZNF536 ZNF557 ZNF692 ZNF77
